Gene list: penbutolol-3534
Species: Homo sapiens
Database: Harmonizome dataset CMAP Signatures of Differentially Expressed Genes for Small Molecules
Set type: small molecule perturbation
Association: gene-small molecule associations by differential expression of gene following small molecule perturbation
Measurement: gene expression by microarray

Increased expression (99):
- ADRA1A (adrenoceptor alpha 1A)
- ADRA1D (adrenoceptor alpha 1D)
- AKR1C1 (aldo-keto reductase family 1 member C1)
- AP1S1 (adaptor related protein complex 1 subunit sigma 1)
- AP2B1 (adaptor related protein complex 2 subunit beta 1)
- ARHGAP35 (Rho GTPase activating protein 35)
- ARHGEF2 (Rho/Rac guanine nucleotide exchange factor 2)
- ATF3 (activating transcription factor 3)
- ATN1 (atrophin 1)
- ATXN3 (ataxin 3)
- BCAP29 (B cell receptor associated protein 29)
- BHLHE41 (basic helix-loop-helix family member e41)
- BNC2 (basonuclin zinc finger protein 2)
- BTBD8 (BTB domain containing 8)
- C1orf54 (chromosome 1 open reading frame 54)
- CCDC28B (coiled-coil domain containing 28B)
- CDC25C (cell division cycle 25C)
- CDKN2A (cyclin dependent kinase inhibitor 2A)
- CFHR4 (complement factor H related 4)
- CSTF2T (cleavage stimulation factor subunit 2 tau variant)
- DDIT3 (DNA damage inducible transcript 3)
- DDIT4 (DNA damage inducible transcript 4)
- DDX60 (DExD/H-box helicase 60)
- DOC2B (double C2 domain beta)
- DTNA (dystrobrevin alpha)
- DTX2P1-UPK3BP1-PMS2P11 (DTX2P1-UPK3BP1-PMS2P11 readthrough, transcribed pseudogene)
- EGFR (epidermal growth factor receptor)
- EGR1 (early growth response 1)
- ELL2 (elongation factor for RNA polymerase II 2)
- ELMO2 (engulfment and cell motility 2)
- ENTPD4 (ectonucleoside triphosphate diphosphohydrolase 4)
- ETV4 (ETS variant transcription factor 4)
- FCN1 (ficolin 1)
- FKBP10 (FKBP prolyl isomerase 10)
- FLOT1 (flotillin 1)
- GADD45B (growth arrest and DNA damage inducible beta)
- GALR3 (galanin receptor 3)
- GOSR2 (golgi SNAP receptor complex member 2)
- H4C3 (H4 clustered histone 3)
- HEG1 (heart development protein with EGF like domains 1)
- HLA-G (major histocompatibility complex, class I, G)
- HMOX1 (heme oxygenase 1)
- HNF1A (HNF1 homeobox A)
- ICAM1 (intercellular adhesion molecule 1)
- IFIH1 (interferon induced with helicase C domain 1)
- IFIT1 (interferon induced protein with tetratricopeptide repeats 1)
- IFT140 (intraflagellar transport 140)
- INHBE (inhibin subunit beta E)
- KCNMB2 (potassium calcium-activated channel subfamily M regulatory beta subunit 2)
- KCNS1 (potassium voltage-gated channel modifier subfamily S member 1)
- KLHL22 (kelch like family member 22)
- LPIN1 (lipin 1)
- MAFF (MAF bZIP transcription factor F)
- NCR2 (natural cytotoxicity triggering receptor 2)
- NEB (nebulin)
- NEDD9 (neural precursor cell expressed, developmentally down-regulated 9)
- NF1 (neurofibromin 1)
- NF2 (NF2, moesin-ezrin-radixin like (MERLIN) tumor suppressor)
- NFKB2 (nuclear factor kappa B subunit 2)
- NPEPL1 (aminopeptidase like 1)
- NUPR1 (nuclear protein 1, transcriptional regulator)
- OASL (2'-5'-oligoadenylate synthetase like)
- OR12D2 (olfactory receptor family 12 subfamily D member 2)
- ORAI2 (ORAI calcium release-activated calcium modulator 2)
- PAPOLA (poly(A) polymerase alpha)
- PHF1 (PHD finger protein 1)
- PHF14 (PHD finger protein 14)
- PIDD1 (p53-induced death domain protein 1)
- PIM2 (Pim-2 proto-oncogene, serine/threonine kinase)
- PIP5K1A (phosphatidylinositol-4-phosphate 5-kinase type 1 alpha)
- PLAU (plasminogen activator, urokinase)
- PPP1R15A (protein phosphatase 1 regulatory subunit 15A)
- PRR4 (proline rich 4)
- PTPN11 (protein tyrosine phosphatase non-receptor type 11)
- RELB (RELB proto-oncogene, NF-kB subunit)
- RIN1 (Ras and Rab interactor 1)
- RPS2 (ribosomal protein S2)
- RPS3A (ribosomal protein S3A)
- S100A11 (S100 calcium binding protein A11)
- SERPINB8 (serpin family B member 8)
- SETD1A (SET domain containing 1A, histone lysine methyltransferase)
- SLC35E2A (solute carrier family 35 member E2A (pseudogene))
- SLC7A11 (solute carrier family 7 member 11)
- SORBS1 (sorbin and SH3 domain containing 1)
- SPEG (striated muscle enriched protein kinase)
- SQLE (squalene epoxidase)
- STAT2 (signal transducer and activator of transcription 2)
- STRN (striatin)
- SYCE1L (synaptonemal complex central element protein 1 like)
- TBC1D17 (TBC1 domain family member 17)
- TGIF1 (TGFB induced factor homeobox 1)
- TJAP1 (tight junction associated protein 1)
- TMEM259 (transmembrane protein 259)
- TMEM63A (transmembrane protein 63A)
- TNXB (tenascin XB)
- TREX1 (three prime repair exonuclease 1)
- UPK2 (uroplakin 2)
- ZNF609 (zinc finger protein 609)
- ZNF76 (zinc finger protein 76)

Decreased expression (99):
ACSF2 ADM AKR1B10 ALG12 ALKBH4 ANXA2P3 APOBEC2 ARHGDIB BAG4 C1orf35 CASZ1 CCDC121 CLDN15 COX6A2 DAGLA EN2 EPHA2 ERCC4 ERN2 FLNC GABRB2 GADD45G GALNT14 GDAP1 GINS4
GNAT2 GNAZ GTF2H3 GUSBP3 H1-4 H2AC13 HCAR3 KIAA0319L KMT5A LHX6 LOC730101 MAGOH2P MAP3K20 MAP6D1 MBTD1 MCC MFAP2 MGC12488 MITF MMP2 NPFFR1 NPTX1 NUP62CL ODF2 OLFML2A
ONECUT2 PALM PAQR6 PC PCDHA9 PDIA3 POLR1B POPDC3 PROCR PRODH PRR14L PRRG2 PRRG4 PTDSS2 REM1 RNF126P1 ROBO3 RPAP1 RPL13P5 RUNDC3B RUSC2 SCAI SCRN3 SEMA6D SIGLEC15
SIRAL2 SLC20A2 SLC31A2 SLC41A3 SOX12 STIM1 STXBP2 SULT4A1 TAOK1 TMEM121 TMEM45A TRAIP TRMT2B TSC22D4 TUBA3D UBQLN4 WDR76 XRCC2 ZBTB22 ZNF324 ZNF639 ZNF652 ZNF696 ZNF721
